Set: CPC017 MCF7 24H-my-5445-10.0
Species: Homo sapiens
Database: Enrichr library LINCS L1000 Chem Pert
Set type: genes differentially expressed after treatment with a drug or compound
Resource: https://clue.io/

Up-regulated or higher (21):
ABCC8 ALDH18A1 AOX1 CAPN10 CAPRIN1 CHD8 DKFZP434A062 FERMT2 FUBP1 GRID2 HNRNPH2 IL22RA1 INTS9 IPO9 JPT2 KRIT1 LAMA2 MELK PGAM1 SEC23A TBC1D1

Down-regulated or lower (8):
- COL19A1 (collagen type XIX alpha 1 chain)
- HYOU1 (hypoxia up-regulated 1)
- DKK3 (dickkopf Wnt signaling pathway inhibitor 3)
- ACTB (actin beta)
- GNAI2 (G protein subunit alpha i2)
- SLC25A16 (solute carrier family 25 member 16)
- ASGR2 (asialoglycoprotein receptor 2)
- ARHGAP35 (Rho GTPase activating protein 35)
